Gene list: CPC013 PC3 24H-np-006304-10.0
Species: Homo sapiens
Database: Enrichr library LINCS L1000 Chem Pert
Set type: genes differentially expressed after treatment with a drug or compound
Resource: https://clue.io/

Up-regulated or higher (19):
ABCD1, ACVRL1, ARMC9, ATF7IP, BABAM2, BBX, BCR, BRAP, CD74, CDC42BPA, CREM, CYP4F11, GABRP, GAP43, HRH3, KDSR, PCMT1, UTP25, ZNF287

Down-regulated or lower (41):
- APOC4 (apolipoprotein C4)
- CCDC86 (coiled-coil domain containing 86)
- CNOT3 (CCR4-NOT transcription complex subunit 3)
- CNOT8 (CCR4-NOT transcription complex subunit 8)
- DBI (diazepam binding inhibitor, acyl-CoA binding protein)
- ETS1 (ETS proto-oncogene 1, transcription factor)
- FBXO9 (F-box protein 9)
- GABPB1 (GA binding protein transcription factor subunit beta 1)
- H2BC8 (H2B clustered histone 8)
- HMOX1 (heme oxygenase 1)
- HUNK (hormonally up-regulated Neu-associated kinase)
- HUS1 (HUS1 checkpoint clamp component)
- ID3 (inhibitor of DNA binding 3)
- ID4 (inhibitor of DNA binding 4)
- IFI44L (interferon induced protein 44 like)
- IMPG1 (interphotoreceptor matrix proteoglycan 1)
- IPO7 (importin 7)
- ITGA2 (integrin subunit alpha 2)
- ITIH4 (inter-alpha-trypsin inhibitor heavy chain 4)
- KCNMA1 (potassium calcium-activated channel subfamily M alpha 1)
- KDM4A (lysine demethylase 4A)
- KERA (keratocan)
- KRT31 (keratin 31)
- MPZL1 (myelin protein zero like 1)
- NOX4 (NADPH oxidase 4)
- NR4A2 (nuclear receptor subfamily 4 group A member 2)
- PGAM1 (phosphoglycerate mutase 1)
- PHKA1 (phosphorylase kinase regulatory subunit alpha 1)
- PLEKHH3 (pleckstrin homology, MyTH4 and FERM domain containing H3)
- PLXNB2 (plexin B2)
- PRDM2 (PR/SET domain 2)
- PTPN21 (protein tyrosine phosphatase non-receptor type 21)
- RPS6KB1 (ribosomal protein S6 kinase B1)
- SEC23A (SEC23 homolog A, COPII component)
- SLC25A13 (solute carrier family 25 member 13)
- TAPBPL (TAP binding protein like)
- TJAP1 (tight junction associated protein 1)
- TM9SF1 (transmembrane 9 superfamily member 1)
- TXNRD1 (thioredoxin reductase 1)
- YME1L1 (YME1 like 1 ATPase)
- ZNF335 (zinc finger protein 335)
